Organism: Homo sapiens
Source: Harmonizome dataset Carcinogenome Chemical Perturbation Carcinogenicity Signatures
Set type: small molecule perturbation
Association: gene-small molecule perturbation associations by differential expression of gene following small molecule perturbation
Measurement: gene expression by L1000 assay

Increased expression (21):
ABCC5 CSK PEX11A CHN1 MLLT11 CEBPD ANO1 NOL3 NUDT9 LCN2 STK10 TIAM1 CIAO3 IKZF1 WDTC1 EPHB2 JADE2 CORO1A GSTZ1 GNAI1 ZNF589

Decreased expression (30):
- GNAS (GNAS complex locus)
- DNAJA3 (DnaJ heat shock protein family (Hsp40) member A3)
- GDF15 (growth differentiation factor 15)
- SLC35F2 (solute carrier family 35 member F2)
- SLC7A5 (solute carrier family 7 member 5)
- PDLIM1 (PDZ and LIM domain 1)
- VDAC1 (voltage dependent anion channel 1)
- HMGCS1 (3-hydroxy-3-methylglutaryl-CoA synthase 1)
- CASP7 (caspase 7)
- ST6GALNAC2 (ST6 N-acetylgalactosaminide alpha-2,6-sialyltransferase 2)
- ZMIZ1 (zinc finger MIZ-type containing 1)
- CD320 (CD320 molecule)
- KDM3A (lysine demethylase 3A)
- RNF167 (ring finger protein 167)
- GREM2 (gremlin 2, DAN family BMP antagonist)
- KRT31 (keratin 31)
- FAM8A1 (family with sequence similarity 8 member A1)
- GNA11 (G protein subunit alpha 11)
- MTNAP1 (mitochondrial nucleoid associated protein 1)
- ICAM4 (intercellular adhesion molecule 4 (Landsteiner-Wiener blood group))
- GALR2 (galanin receptor 2)
- SPINK1 (serine peptidase inhibitor Kazal type 1)
- ATP8B3 (ATPase phospholipid transporting 8B3)
- EGF (epidermal growth factor)
- ZNF282 (zinc finger protein 282)
- SNAPC2 (small nuclear RNA activating complex polypeptide 2)
- NUS1 (NUS1 dehydrodolichyl diphosphate synthase subunit)
- PPM1E (protein phosphatase, Mg2+/Mn2+ dependent 1E)
- FGFR4 (fibroblast growth factor receptor 4)
- CDIP1 (cell death inducing p53 target 1)

Gene set: CRCGN012_HEPG2_24H:J06
trisodium 5-oxo-1-(4-sulfonatophenyl)-4-[(e)-(4-sulfonatophenyl)diazenyl]-2,5-dihydro-1h-pyrazole-3-carboxylate 0.64 um perturbation at 24 h in HEPG2 (Carcinogenome)
